# CRCGN016_MCF10A.TP53.M_24H:K09

Organism: Homo sapiens
Source: Harmonizome dataset Carcinogenome Chemical Perturbation Carcinogenicity Signatures
Set type: small molecule perturbation
Association: gene-small molecule perturbation associations by differential expression of gene following small molecule perturbation
Measurement: gene expression by L1000 assay

trichostatin-a 1.11 um perturbation at 24 h in MCF10A.TP53.M (Carcinogenome)

Increased expression (1000):
RAP1GAP, GAA, ALDOC, FOXO4, DNM1, MCOLN1, HMOX1, WFS1, PLA2G15, PTPN1, TIMP2, FGFR4, ST3GAL5, PRAF2, H2BC21, COMP, WDR19, BNIP3L, DYRK3, RMC1, LGMN, IGFBP3, CASP9, NFS1, YIPF1,
TMEM50A, CDPF1, DFFA, SKIC2, TBC1D10C, NUCB2, CARMIL1, RNASE7, RBKS, PHKG2, CEMIP2, SERPINE1, WASHC5, OCEL1, INSIG1, FIG4, STAT1, SNAP29, KCTD5, GABARAPL2, FOS, NIT1, CADM1, GET1, EFHC1,
MARCHF2, RTF2, TUBB2B, ID2, ANO10, APBB3, APLP1, STAT3, STXBP1, VPS8, MKNK1, IGF2R, GALNS, CTSA, GMCL1, TTLL1, DHX16, CSRNP2, CLEC16A, FAH, SENP2, WDR7, PDE6D, CYB5R3, CDK5,
DNAJB1, ADGRL1, UBE4A, ATF3, SQSTM1, SLC25A44, ALAS1, TUBB4A, FDXR, INTS11, VAT1, H2AC6, GDI1, POLD4, SLC8B1, VPS11, ATG2A, HSPA1A, TXNRD1, PIK3R4, GRN, RAB3A, CYB5R5, RING1, HLTF,
TEX2, SPSB3, DZANK1, FYN, TNFSF9, FAM117A, IFT81, NME7, GNG7, HECTD3, ROGDI, TCFL5, TESK2, CDK5RAP3, MAST3, NPL, RBBP5, ZNF331, CALCOCO1, HINFP, SPATA2L, CCNA1, SLC25A20, PGPEP1, CLBA1,
GCC1, PHF20L1, SSBP2, EGR1, DNAJB2, GLT8D2, NXPH4, NPC1, KIF3B, ARHGEF18, MACO1, PPOX, NOSIP, TRIM36, PIK3R3, TM7SF2, LRPAP1, CDKN1C, SRP14, H1-2, CTSF, GNAI2, KLHL26, RAB4B, SDC3,
SDF2, ASMTL, PWWP3A, WIPI1, PI4KA, INSR, IFI6, MOSPD3, TRIM62, WDTC1, ZFYVE26, GSDMB, DHRS2, METRN, GOLGA7, SEPHS2, ABHD6, DNAAF11, STX5, GAGE8, ABCF3, ISG15, ACAD10, IZUMO4, IDUA,
RNF114, HADHB, NEDD9, DOK7, ABCB6, PKIG, KIAA0040, ALKBH1, LZTR1, MFAP1, MAP3K3, MLF1, PALM, ATG4B, AGBL5, PPP2R5B, CYB5R1, USP20, SNAP23, COL9A1, CRYZL1, LMF1, ABCG1, TSHZ2, HSPA1B,
RNF34, GNS, SLC7A7, CCS, TUSC2, PPFIA3, NIPSNAP1, PCDH17, PLD3, IFT52, MTOR, RTN3, HDAC3, LIG4, DCUN1D2, LIN37, ACKR3, LDHC, COL11A1, GADD45B, FECH, IFT20, LCMT1, SULF1, NQO2,
ZNF277, NECAP2, ABCA7, UNC5B, ZBTB48, PEPD, TFRC, GCDH, DNAH3, TRAFD1, MYL9, PPT2, GOLGB1, PBXIP1, STX12, PTTG1IP, SALL2, AKR7A2, TRIB1, CHKA, BSDC1, TRAPPC6A, IFT27, AAMDC, SH3BP5,
QARS1, SLC6A16, SERPINA5, DGAT1, OSBPL9, SNIP1, ZBTB40, ACAA1, MAN2B1, SNTA1, CIRBP, TSNAXIP1, RASL11B, SERPINI1, SYF2, KATNB1, ACAD8, ADRA2C, PLCG2, MMP1, LZTFL1, WIPF2, CEP131, STX1A, NXF2B,
ATP1B1, CATSPER2, TRIM23, TMEM59L, TTBK2, CEP290, MAOB, FUCA1, YIPF3, SIK2, ATP7B, FBXO2, ACTR5, NRBF2, MMAB, MSH5, TCTN1, CLCN6, DNAI4, GNAZ, CDK11A, CIAO3, CDK19, PCBP3, SMIM29,
HMGCL, JCAD, EXTL2, MAP1LC3B, SUSD4, CHMP1B, SCCPDH, TAF4B, CALU, WHR1, GSTM4, GALT, IFT70A, STX7, SLC22A17, SPAG4, DNAI7, BBOF1, HSD3B2, RRAGC, CFAP69, CPT2, CCDC92, CACNA2D2, ASAP3,
SPG11, MAPRE3, OSBP, VIPAS39, RNF103, MTMR14, CDIPT, COLQ, KATNIP, ARSA, SSPN, HDAC5, NRTN, ARL8B, PIGT, HEATR6, CCL3L3, SARAF, RAD17, GFOD1, GAL3ST4, CRK, RTN2, GTF2B, MCCC1,
SDHA, ACOT13, FAT1, ITM2C, RPS6KA2, CSPP1, VASH1, ZCCHC24, APOA4, SYP, APBB1, ESS2, BBLN, WHRN, UBE2L6, CFAP44, NDRG3, KLHDC4, PFKFB2, ZNF224, PIERCE1, PFKFB3, OSBPL2, HCFC1R1, PHC1,
FOSB, FCHO1, RUNX3, ZNF212, SS18L1, EIF2D, GM2A, DNMT3A, NOCT, ABCD3, NCF2, PLA2G2D, OTUD3, CYP21A2, PLXNB3, CIB2, KPTN, SMPD1, RAB26, IFT88, IRF2BP1, CLTCL1, RRAGD, PSENEN, VSIG2,
SLC25A4, SLC35E2B, UFD1, WDR26, ZDHHC14, HSD17B8, STIMATE, COL5A1, GPC1, CCDC28A, TKTL1, TMEM53, TOR1B, SEMA4F, P3H1, ACLY, DNAJC12, AKR7A3, TSC1, KCTD13, FTSJ3, INHA, RGS16, GSTM3, SBDS,
GCC2, TMEM184B, INHBB, SIN3B, PIEZO2, MAPRE2, RB1CC1, MKS1, KDM5A, PLA2G6, FRAT1, SNAI1, EPB41L2, CDC37, SPATA2, ENAH, THEMIS2, MIDEAS, TMEM127, NME5, MARF1, ALDH6A1, TRIM45, SEZ6L2, DLX2,
CBX7, FAM90A1, ZKSCAN5, UNKL, GPR137B, BBS1, LOC102723713, PPT1, ABCD1, ADCYAP1, SMYD3, GNB5, BICRA, NEK11, PSMD2, CEP72, TNRC6B, ANKRD46, ITIH5, SMARCA1, GPATCH2L, BBS4, CANT1, SOX4, ROBO1,
DUSP10, RER1, PAOX, HPS5, SPSB1, BEST1, PRELP, TSGA10, ZCWPW1, TMEM132A, LPCAT3, NAA11, MC4R, RASGRP2, NDUFB5, VPS16, POLG2, TK2, MMP24OS, ATMIN, PSMD4, PMP22, SETD3, KLHDC10, AP1B1,
BUD31, CRELD1, PDK2, PCK2, ALDH4A1, KIF3A, MEGF8, KIF5C, HECTD4, EIF4G3, ATP6V1E1, IRGQ, CCDC25, CALCOCO2, CTR9, SHISAL1, ATG101, OS9, PRAME, TEX14, ZFP36, XYLT1, DDTL, VAV1, PHKA2,
CHMP5, ZNF79, NDRG4, USP6NL, IFT38, APPL2, P4HA1, JUND, TECPR2, SCPEP1, MARCHF3, RNF5, SLC36A1, CKB, NPTXR, DNAL4, NR4A3, CNPY4, ADIPOR1, APBB2, TXNL4B, SMARCD3, SNED1, TBC1D17, PREPL,
CYP17A1, CNNM2, CYFIP2, TMEM59, DDX24, NTRK1, CCNL2, EFNA3, LSR, PRAMEF12, BBS9, KIAA0513, PMAIP1, TRIM52, MAN1A1, SPTBN5, ETV5, PCMT1, DENND5B, CLDN9, DHX40, SH3GLB2, COG2, GCAT, INSL4,
CBFA2T3, PDZD7, ITFG1, TSC2, ZC2HC1A, CD55, SERINC1, CEP104, FXYD7, ANOS1, SLC67A1, DZIP3, TPST2, MFN1, TP53BP1, ASB6, SYNGR3, HS2ST1, ARID5B, KIFAP3, BGN, YPEL5, TLR5, STAT2, EPHX1,
ULK1, EHD3, SLC26A6, ZSCAN5A, ATP2B1, DHX57, MAGEB2, RAB31, CUTA, NGFR, C6orf89, DDX27, DAB2, OSR2, BTG1, PINK1, YPEL1, EFR3B, NFIL3, FYB1, TAF11, TRAK2, PGAP6, AREL1, RUBCN,
FBXL12, PLPPR2, TRIM37, TTLL3, DKKL1, KCTD17, MXI1, DLX4, UNC13A, FNDC11, P4HA2, TLR7, SYNDIG1, GSTA1, KIAA0319L, NPHP4, ZBBX, TTC13, CFAP45, MAGEA9B, TOP3B, WIPI2, FBLN2, DXO, MICALL2,
MADD, DLGAP4, AP3M2, NFKBIL1, ABCC1, CST2, GDAP1, SLC31A2, PACS2, UCMA, SEMA6D, MBOAT7, HBP1, GPAA1, COX7A2L, RPGR, TCP11, RAB11FIP1, ADAMTS5, CP, RAB6B, CRBN, IFT56, ICAM1, ZNF345,
LOC124900388, TYW2, MFSD1, BCAS4, ZC2HC1C, WASF1, PRAMEF13, ZNF281, KIAA0930, HSD3B1, EGFL7, JAM3, STX2, ITIH4, LILRB5, KDM6B, THBS3, DNAJC6, LUM, SEC22B, SAP25, SNN, ABCA2, MAPK8IP2, DCAF13,
CETN2, PLEKHO2, ZSCAN32, FASTKD5, FGG, ANTXR1, RRAGA, FAM50A, NUCB1, ST8SIA4, ATP6V1D, TSPY2, CLUL1, SGSM3, YJU2B, ZNF14, C1QTNF3, ZNF660-ZNF197, PCSK1N, AICDA, IFT54, PPP1R16B, BCL9, PPP6R2, GEMIN8,
SPANXB1, COL1A1, SLC7A9, BLVRB, GDF11, BPGM, INPP5K, SLC6A8, VPS39, AKR1A1, DNALI1, C2CD3, MAN2B2, PAPSS1, TSPAN15, NRCAM, OTUB2, RENBP, AHCYL1, HEBP1, HERC1, ICAM4, DCTN1, TENM3, CST4,
CDR2L, IRF7, DIABLO, KCNH2, FBXO46, TMEM231, SOX5, H2AC25, EPB41L1, EPYC, ELMO2, RGL2, YBX2, MANBA, DKK3, L1CAM, BNIP3, APH1B, HYOU1, PZP, RSRP1, LTA4H, RASA4, HIPK1, ACD,
MMD, CETN1, EPPK1, LRRC15, BCAM, EDIL3, BET1L, ARFIP2, NAB2, ALDOB, DGKD, MNX1, TPST1, COG4, FARP2, ALAD, HABP4, NAIP, POLR2J3, GDAP2, ACOT8, SPATA6, OPLAH, FAM8A1, EZH1,
ISYNA1, CMTR1, POLI, ZMAT3, PCYOX1L, CD3E, H2BC5, ZNF280A, CD101, ATP1B2, SUGCT, KIF3C, ARHGAP9, HSPA12A, RPS6KC1, GUSB, CD83, ARHGAP29, IL11RA, MAP9, PIP5K1C, MOCS1, FGF9, NFRKB, ATOSB,
ZNF304, HAL, RNF123, CSF1R, RECK, NR4A2, ZNF394, PPIP5K1, MPC1, ABHD8, MYO1D, ATXN2, DALRD3, TTC3, TRAM2, ICAM5, DMAP1, ZBTB44, TESK1, AGER, LSM14B, ZCCHC14, NAGK, AP3S1, TUFT1,
RFX3, PSG5, ZMAT5, SLC2A6, THY1, RND1, CLIP2, SHC2, WRAP73, KDM5B, CRNKL1, ZNF548, GON4L, RAB17, FBXO42, DGCR2, CEMIP, APOC3, SNX15, FILIP1L, OXT, STK38L, PAFAH2, SRGAP2, ZNF10,
EXOC2, ZNF45, NDNF, FGFR1, KLHL21, AGAP1, IFT46, COLEC12, IDH1, SYN1, ATP6V0D1, TCEAL2, MICU1, SERTAD3, INS, SLC35A1, PANK2, TGFB2, CEPT1, MAPK8IP1, KLF12, KREMEN2, ADARB2, NLRP2, ABCA1,
HMBOX1, TOP6BL, PHF21A, EGR3, MAP3K12, WDR44, ACTL8, ZKSCAN1, ADO, OSER1, DNAJC4, RNFT2, VAMP7, SPA17, MOSPD1, MXRA5, ABCC10, CHGA, RARRES2, OGFOD2, ULBP2, ODF2, KLHL24, SEMA6A, PEG10,
TMEM164, ZFYVE16, MAGEA6, RNF122, CYP26B1, ZDHHC11B, STON1, KCNMB4, CSRP1, FGF18, ELMO1, SLC25A14, MALT1, HSD17B1, RPN2, CYP4F12, AKAP3, WNT7A, PCDH9, DNAI1, TOX4, KIF17, HPCAL4, TMCO6, ROBO3,
SLC17A7, LAMC3, TMEM74B, P2RX3, UBXN7, PNPLA2, DAAM2, KRT12, KCNK3, DMXL2, ZKSCAN4, CIRSR, MARK4, GPR37L1, MROH7, WDR47, TMPRSS15, SIPA1L1, ARHGAP4, TBC1D19, BAIAP3, CHAC1, MEP1B, CCDC87, SLC25A1,
GNA12, IRF9, TERF2IP, SURF1, CDK2AP2, NCALD, FGA, TCN2, RIOK3, ARMCX5-GPRASP2, CA8, GREM1, PDHA2, PTPRN, ETNK2, DDR2, PDE4B, SNTG2, KIF1B, ARL3, DYNC2H1, SPRING1, DDX19A, GJA1, NRDC

Decreased expression (1000):
SLC35F2, DCK, KRT14, CDC20, PLK1, KIF20A, UBE2C, CCNB2, PCBD1, ADI1, MYC, CCNA2, KIF11, KIF4A, FABP5, DDIT4, S100A6, FOXM1, TMEM109, ELOVL6, MAPK13, ASPM, SQOR, FXN, MSN,
SUV39H1, PSMB8, AURKB, TOP2A, TTK, BIRC5, CDC25B, HMGB2, KEAP1, IGFBP7, PGM1, SPAG7, POLE2, LPGAT1, MAD2L1, MCM3, SMAGP, MSRA, DCTD, ATF5, DLGAP5, PFN1, HSPB1, INPP1, SPC25,
DEPDC1, NCAPH, C1QBP, HJURP, CDK1, CDCA3, HMMR, TACC3, ANP32B, TCERG1, TM9SF3, MELK, CENPA, CDK4, MYBL2, BLCAP, NUSAP1, CKS1B, MICALL1, DEK, SYPL1, PRC1, CHEK1, SORBS3, MLLT11,
MRPL23, LBR, SYNE2, CDCA8, NUP85, CEP55, IRAK1, MZT2B, CHEK2, TUBB6, TROAP, CASP3, KIF14, TPX2, NSMAF, UQCR10, KIF15, AURKA, ZWINT, RACGAP1, ANXA1, MKI67, FASN, TP53, ASCC3,
HOXA10, TIMM9, MORC3, EXOSC8, PMF1-BGLAP, BASP1, HMGB1, STMN1, INPP4B, SHCBP1, SESN1, LMNB1, PBK, FBXO5, NDC80, MAK16, NEIL3, SMC4, PSMB6, MINDY1, CLN6, DERA, NMI, FANCI, GINS2,
VBP1, ISOC1, PSMG1, TRIP13, HNRNPM, DBF4, CTDNEP1, ABCE1, HNRNPA2B1, MGST2, PIMREG, ANP32E, POLA2, ERCC6L, PHF2, CTSL, ARHGDIB, TMPO, CDCA4, KIF23, RAB25, PALB2, PRPF38B, RAD23B, PCLAF,
CENPU, MRPL12, MRPL3, ADH5, PCNA, HNRNPAB, TLCD3A, PUS1, PUF60, HOXA10-HOXA9, PTTG1, FGFBP1, CTAGE8, GTSE1, GAR1, BANF1, SRSF2, PPP1R14B, BAZ1A, PHF11, DNAJC9, STAG2, ITGAE, EFHD2, SREK1,
MRPL58, NFKB1, NFKBIA, JADE2, YKT6, SCRN1, TIPIN, ZNF274, IVL, NDUFB2, NUP54, TSEN2, BORA, FERMT1, DTYMK, NAT10, CCNB1, ARHGEF5, VRK1, PUM3, COA3, TEX10, NCAPG2, H2AZ1, YEATS4,
PSRC1, AIMP2, KIFC1, GINS1, GSTO1, RANGRF, WDR43, MCRS1, MRPL24, MZT2A, FPGS, PGAM4, SLC25A13, ZBTB38, MCM5, HSPD1, TSPAN4, PPP3CC, WDR82, IL1A, SYNCRIP, ENOPH1, DSG2, KIF18B, MCM9,
TRIP6, GLOD4, TMSB4X, FIRRM, PPRC1, MIS18A, PLP2, ACOT9, SPDL1, CKS2, MAP4K4, HDAC2, CAPN2, VANGL1, REEP5, NCAPG, PLOD3, BID, ST20-MTHFS, SLC39A1, ZNF282, UPP1, HEATR3, PSMC6, CCDC86,
LSM7, RFX7, HNRNPA3, CENPN, SPINK5, STAT6, MBNL1, SOAT2, UGGT1, RCN1, HOXB9, FHL2, SRSF3, NOP16, CRYBG1, DKC1, SMNDC1, S100A11, BARD1, TJP2, PLSCR1, ESRP2, PTPN9, DHRS7, LRRC41,
FOSL1, TRMT5, RFC3, IGFBP6, NUCKS1, NEK2, RPIA, SNRPA1, RAN, KIF18A, MRPL9, DAZAP1, KANK1, OIP5, SPRY2, HERC6, PMM2, TNIP1, ANAPC1, IARS1, MMP14, SENP6, CDKN3, FLOT2, XPO1,
ANXA7, CENPM, ACOD1, KRT5, MRPS16, HNRNPH3, SNRPA, ECT2, SNRPG, HOXA7, NSD2, ALG5, NOL8, AIMP1, NETO2, MRPS2, CDK7, CDT1, FEN1, HOXA5, ADGRE5, CBR3, TMEM243, IMP4, SPRR1B,
NIT2, CKAP2, WDR12, SF3B3, TDP1, KRT6A, RBX1, WDR74, MPZL2, HMGN2, PFAS, MRPS7, MANEA, NRIP1, REV1, NUDT15, PPP4R1, SNRPE, SMPD4, KCNK1, GPSM2, ARL6IP1, APIP, CD320, RPP30,
ANXA2, SLURP1, DPH2, SLC35D2, PCF11, EIF5, CYREN, MCM7, TEAD4, HDGFL3, MRPL15, NOP14, HMGB3, S100A8, SPRR1A, PPP2R2A, PPARG, IPO7, SLC7A5, GTPBP6, SNRPF, PTPN20, TIMM13, ERH, TAF15,
FAM216A, ALDH3A1, FIS1, SPAG5, RBM10, NME1, IFRD2, RMI1, NPM3, LSM6, TK1, NUP205, IFI16, SKA1, DARS1, UTP20, UCHL5, LSM5, DDX39A, NIBAN1, MYH6, TMEM11, ATG3, CTCF, PTMA,
HMGA2, CLIP1, MARCHF7, S100A10, TMX1, PSMD14, GADD45GIP1, PYGL, GGCT, CAPN15, HSPA8, SMC5, LRFN4, ASF1B, CCDC59, PROSER1, RBMX, GEMIN4, EIF6, REEP4, POMK, NDUFAF4, NUDT1, SINHCAF, PRDX4,
NIP7, TLK1, LRIG1, GINS3, C1GALT1C1, SMYD2, PSMA4, TRIM22, CRCT1, PLK4, CNBP, SRSF7, CRTAP, HSPE1, ST6GALNAC2, POLE3, POGK, ENG, GJB5, CNIH4, RHCG, TSPAN6, ARHGAP11A, DCPS, ASPSCR1,
IBTK, HMGN4, RPN1, TACC2, RAB27A, RYR1, TFDP1, CTPS1, SLC25A2, SIAH2, SRP9, RCC1, CTPS2, CEBPD, PARPBP, BRCA1, NDUFC1, SP3, HNRNPF, DNAJC2, EIF4E, ANKRD2, ANXA3, SH2D4A, ECPAS,
TOR1A, H2AX, IRX4, PRRG4, MTPAP, MAT2B, EOGT, SEPHS1, RAI1, USP1, CNDP2, CDK2AP1, PSMA3, F8A2, PARP2, CMPK1, IRF2, MED4, PRMT1, RRM2, CLCA2, KLF2, RAD51AP1, PAXIP1, TIMCC,
COL17A1, PRKCH, RBL1, APOBEC3C, CDKN1B, SFRP1, ERAP2, CCNC, DCLRE1A, GNL3, TSKU, ATRIP, TSPO, CCT3, DUS1L, PDLIM2, TMEM267, NUP42, METTL1, FBXW4, KRT15, PPP1R8, RNPS1, CNOT9, PMEPA1,
AVEN, CDC25C, STX17, TNNI2, CBFB, RAB33B, RBM14-RBM4, PSMG2, COX6A2, RPL35, TCOF1, PSMB10, GEMIN2, GPN1, TRA2B, ZMYND11, BRIX1, SERPINB2, TPM3, GALNT12, SUCLG2, DNAJC5, NNT, SLC2A4RG, MCM10,
CTSC, ANP32A, LY6D, ZWILCH, HNRNPK, BCLAF1, MRTO4, USP7, DUT, TNKS2, HNRNPDL, EVPL, PCNT, KLK11, PKP3, LRP10, RBMS1, SET, LSM2, ARPC5L, IFITM3, SRMS, CTDSP1, SLTM, DTL,
LOC102724594, CYCS, MYL2, PTPN3, LOC128966597, PDSS1, RPL36AL, DSG3, CLPX, BMAL2, MYH2, ECHDC1, CDK6, MSL2, GTF3A, CENPE, OXCT1, MAGOHB, YARS2, EMC6, PTGES3, NOC3L, SPCS3, C2CD5, CASC3,
CSRP3, CBLL1, ERAL1, IL1RN, SLC3A2, MYH7, SH3YL1, GFUS, CTSG, ERO1A, NT5E, TXNDC9, TFCP2L1, TOMM6, SPTLC1, TMEM33, TP53I3, TBC1D2, DSN1, NHP2, ENTR1, MATR3, TIMM23, GRWD1, SH3D19,
TUBGCP4, POLR3E, ST14, CSE1L, PROCR, DCAF17, CCNF, PRKX, FCER1A, LAD1, GTPBP8, MAPK1IP1L, ELAC2, NLE1, MBIP, ALCAM, DUOX1, TRMT11, RRM1, THUMPD2, BUB1, ZDHHC24, CCT6A, CUL1, MAP3K6,
GALNT11, MMADHC, HMGN1, TWF1, UCK2, PA2G4, MYOT, DDX54, TNIP2, SNX5, RXYLT1, KRT13, FBXO17, MCM6, LSM3, DHFR, ELOF1, METTL4, PGAM2, URM1, NEK3, GNA15, SPRR2B, ZC3H4, MACROH2A2,
CNPY3, ADGRA3, TOP2B, CSTA, AK6, LYPLA1, MDFIC, DEAF1, DONSON, SVIL, RIOX2, YTHDF2, ESRP1, PAICS, PDGFA, TVP23B, PSMA1, UBE2E1, PHACTR2, MRPL39, EPCAM, CUTC, SNRPB, HNRNPD, TMPRSS11D,
RBPMS, MDFI, HAS2, SNRPD2, POLK, NAE1, GALE, DNAJC15, APOBEC3A_B, METTL9, TMED3, SSB, SPPL2A, WDR77, MTHFD2, TTC19, MCUR1, UFC1, IDE, YAF2, POLR3D, ZNF207, MRPL11, ADCY8, CRTC3,
CAVIN2, RRN3, TUBGCP3, ARHGDIA, AHSA1, NPR2, HIRIP3, PUS7L, NME2, SEPTIN9, MRPL46, FBXL4, AUNIP, PTBP1, DNM1L, FNBP4, COX10, AQP3, URGCP, LSM12, WEE1, LTBR, PMS1, CDC123, UBA3,
KCTD9, REPIN1, TMPRSS11E, PFDN2, SRPRB, COQ2, NME4, EMG1, NOL11, TOR3A, GART, WAPL, RPL39L, CBX3, HLF, RAB38, TSPAN14, FUS, BCS1L, ELOVL1, AKAP8, APPL1, IFITM2, NCKAP1, MTHFD1,
ARL6IP5, PRCC, IFIT5, PLBD1, NDUFA13, ELP5, POLR2D, TNS2, IL4R, NELFB, CSK, SOX15, INPP5E, PDS5A, BAG3, PUS7, PDCL3, EZH2, XPO7, HAUS7, THAP4, UFM1, SPRR3, NUP62, TMEM87A,
RPP25, THOC7, GPR171, FBXO34, GPX3, LANCL2, ERLIN1, MYF6, LIPG, RFWD3, BCAP29, TFAM, PAGR1, BATF, ZNF750, GPR87, EPB41L4B, PHC2, SLN, SNUPN, NXT1, SLIRP, RNPEP, CENPF, RAD51,
RNF167, CAPZA1, DNMT1, CTBP2, GUF1, ARHGAP10, CACYBP, FAT2, EREG, PTGES, CSTF3, DCTPP1, PTPN13, CDC25A, CCL23, VWF, RPL3L, DDX28, FKBP3, TRIM28, RAB35, SMAD3, CRYAB, DSG1, S100A2,
TCEAL4, USP3, NPM1, PTBP3, MPDU1, TMOD3, TPBG, TGM1, REXO2, RBM39, BLOC1S1, MYOZ1, PLAGL1, GABRP, INAVA, NCAPD2, REXO4, ATAD2B, UXT, SELENOT, GMFB, ITPA, PPIH, RPRD2, NOAZFP,
ACTA1, CST3, LOC124905557, TCEAL1, CHAF1B, AP2B1, HINT1, IRF5, FANCG, CALML5, PSMD8, HRAS, BHLHE40, NDC1, CCT4, RIN1, KLF5, USP13, DSC3, SLC35B1, ILKAP, FES, ARTN, COL4A6, HSPA14,
PDE4D, HDDC2, SNRNP40, SEPTIN7, DDX56, SALL1, TLR3, KRT16, ICAM2, RBM47, PPP1R26, NUP37, TNPO1, ARHGEF2, OGFRL1, WTAP, S100A14, AZU1, PRMT5, CKAP5, PRPF19, DDX18, SCMH1, MYL11, CDC42SE1,
PPP2R1A, IL18, HOPX, CBX5, UBXN8, TGFBR2, GJB3, PPP1CB, EHF, ITGB5, ARAF, ARMCX5, PDCD5, EEF1B2, RHBG, PUDP, JADE1, HACD1, HOMER3, CASQ2, FAM174C, UMPS, AVL9, TRAF4, KRT33A,
MTREX, NOP2, MYL1, BUB1B-PAK6, SEC61B, VRK2, ADORA2B, SMYD5, YWHAE, ZKSCAN2, MPRIP, ORC6, MOB4, FJX1, MRM1, XPO4, RPA3, METTL8, MYDGF, YJU2, MLH3, MRPL19, NDUFB11, TXNDC5, ACOT2,
SMARCA4, IPO5, TRDN, PRPF3, STOML2, RAPGEFL1, TMED1, LY6E, PRMT3, REV3L, SULT1E1, PRPS2, TRMO, THG1L, PRDM1, MED28, ENO3, RAB11A, HMGA1, NAA15, AKR1D1, CCNB1IP1, C2CD2, SCYL3, CUL4A
